# lymecycline-5994

Organism: Homo sapiens
Source: Harmonizome dataset CMAP Signatures of Differentially Expressed Genes for Small Molecules
Set type: small molecule perturbation
Association: gene-small molecule associations by differential expression of gene following small molecule perturbation
Measurement: gene expression by microarray

Increased expression (99):
DOCK6, CPQ, FAABTP, PLXDC1, RFTN1, KMT2A, KBTBD11, RTEL1, TSC22D2, CPA4, ATG10, MNMIP1, HEY1, CACNA1D, SMG6, ARNT, NR2F1, CRYBG2, TBX6, POMC, MAPK11, LIMCH1, PDGFB, DNAJB5, DOK4,
KCNK10, TSHR, PEX19, RARRES2, SUGP1, RETREG1, KCNJ5, SAA3P, SH3GL3, NECTIN3, ETV6, RASAL2, CCDC121, CD86, AFDN, EXPH5, VAMP1, LZTS3, LEFTY1, GRK4, SPTB, NR2E3, ZFP36L2, NGLY1, CHRNB3,
L3MBTL1, PCDHB8, SCN1A, UBQLN4, LAMC2, CGA, GAB1, MICOS10P1, GVINP1, BIN1, ELAVL3, ARL4D, ATN1, APBB2, NEU3, SLC12A4, HCN2, MYOC, GRM1, HHLA1, ATP6V0A2, ID4, SLC3A1, MYO15A, VPS53,
CD58, CLEC4M, MAP3K1, ANGEL2, HAMP, H2AX, DRD2, ADARB1, WLS, HLA-DPA1, TNIK, ZNF154, LMF2, SMPD1, USB1, ESR1, TMEM254, PHF1, RPL10, KRT23, MYT1, SDC2, B3GNT4, MACF1

Decreased expression (97):
- LRP5 (LDL receptor related protein 5)
- TBX19 (T-box transcription factor 19)
- RIPK1 (receptor interacting serine/threonine kinase 1)
- PAFAH1B2 (platelet activating factor acetylhydrolase 1b catalytic subunit 2)
- A4GALT (alpha 1,4-galactosyltransferase (P1PK blood group))
- HOXD11 (homeobox D11)
- BAGE (B melanoma antigen)
- ZNF573 (zinc finger protein 573)
- FLCN (folliculin)
- RNF43 (ring finger protein 43)
- SAMD9 (sterile alpha motif domain containing 9)
- IFT22 (intraflagellar transport 22)
- IL17RA (interleukin 17 receptor A)
- MRNIP (MRN complex interacting protein)
- TUBA3C (tubulin alpha 3c)
- SPRR2B (small proline rich protein 2B)
- WFDC2 (WAP four-disulfide core domain 2)
- ZNF180 (zinc finger protein 180)
- ITPKB (inositol-trisphosphate 3-kinase B)
- POMT2 (protein O-mannosyltransferase 2)
- RNASEL (ribonuclease L)
- MBTD1 (mbt domain containing 1)
- TLR5 (toll like receptor 5)
- MSX1 (msh homeobox 1)
- CHRM3 (cholinergic receptor muscarinic 3)
- SHARPIN (SHANK associated RH domain interactor)
- GMPR (guanosine monophosphate reductase)
- ZSCAN26 (zinc finger and SCAN domain containing 26)
- VCPIP1 (valosin containing protein interacting protein 1)
- NHEJ1 (non-homologous end joining factor 1)
- NDE1 (nudE neurodevelopment protein 1)
- H2BC15 (H2B clustered histone 15)
- RHPN1-AS1 (RHPN1 antisense RNA 1)
- CXXC4 (CXXC finger protein 4)
- ZNF329 (zinc finger protein 329)
- ZCWPW1 (zinc finger CW-type and PWWP domain containing 1)
- CCDC186 (coiled-coil domain containing 186)
- DGKE (diacylglycerol kinase epsilon)
- DOCK1 (dedicator of cytokinesis 1)
- TNFSF9 (TNF superfamily member 9)
- RPGR (retinitis pigmentosa GTPase regulator)
- SERPINA3 (serpin family A member 3)
- UPP1 (uridine phosphorylase 1)
- ADPRM (ADP-ribose/CDP-alcohol diphosphatase, manganese dependent)
- SCHIP1 (schwannomin interacting protein 1)
- GSTA4 (glutathione S-transferase alpha 4)
- IFT81 (intraflagellar transport 81)
- PTPRS (protein tyrosine phosphatase receptor type S)
- PARD6A (par-6 family cell polarity regulator alpha)
- TMEM183A (transmembrane protein 183A)
- ITGA3 (integrin subunit alpha 3)
- NDRG4 (NDRG family member 4)
- KIAA0894
- SOX12 (SRY-box transcription factor 12)
- MRM1 (mitochondrial rRNA methyltransferase 1)
- B9D2 (B9 domain containing 2)
- CARTPT (CART prepropeptide)
- NOD1 (nucleotide binding oligomerization domain containing 1)
- GABRA2 (gamma-aminobutyric acid type A receptor subunit alpha2)
- DTX4 (deltex E3 ubiquitin ligase 4)
- XYLT2 (xylosyltransferase 2)
- NAG18
- POLH (DNA polymerase eta)
- SLC68A1 (solute carrier family 68 member 1)
- SOWAHC (sosondowah ankyrin repeat domain family member C)
- ARSB (arylsulfatase B)
- RPS17P5 (ribosomal protein S17 pseudogene 5)
- CD82 (CD82 molecule)
- ARHGDIB (Rho GDP dissociation inhibitor beta)
- FAM204A (family with sequence similarity 204 member A)
- CLN6 (CLN6 transmembrane ER protein)
- PGPEP1 (pyroglutamyl-peptidase I)
- ALKBH4 (alkB homolog 4, lysine demethylase)
- BCL11B (BCL11 transcription factor B)
- HYI (hydroxypyruvate isomerase (putative))
- ABI3BP (ABI family member 3 binding protein)
- ZNF862 (zinc finger protein 862)
- GFPT2 (glutamine--fructose-6-phosphate transaminase 2)
- SEMA4D (semaphorin 4D)
- IPO8 (importin 8)
- SHB (SH2 domain containing adaptor protein B)
- DDX6 (DEAD-box helicase 6)
- EMSY (EMSY transcriptional repressor, BRCA2 interacting)
- KRI1 (KRI1 homolog)
- ZNF365 (zinc finger protein 365)
- HYAL2 (hyaluronidase 2)
- KLF2 (KLF transcription factor 2)
- NPIPB15 (nuclear pore complex interacting protein family member B15)
- GPC3 (glypican 3)
- IRAK4 (interleukin 1 receptor associated kinase 4)
- SP1 (Sp1 transcription factor)
- KYAT1 (kynurenine aminotransferase 1)
- TRMT2A (tRNA methyltransferase 2A)
- CDADC1 (cytidine and dCMP deaminase domain containing 1)
- TRMT9B (tRNA methyltransferase 9B (putative))
- IL1RAPL2 (interleukin 1 receptor accessory protein like 2)
- CLSPN (claspin)
